# MYRF

Organism: Homo sapiens
Source: Harmonizome dataset LINCS L1000 CMAP CRISPR Knockout Consensus Signatures
Set type: gene perturbation
Association: gene-gene associations by differential expression of gene A following perturbation of gene B
Measurement: gene expression by L1000 assay

myelin regulatory factor. This gene encodes a transcription factor that is required for central nervous system myelination and may regulate oligodendrocyte differentiation. It is thought to act by increasing the expression of genes that effect myelin production but may also directly promote myelin gene expression. Loss of a similar gene in mouse models results in severe demyelination. Alternative splicing results in multiple transcript variants. [provided by RefSeq, Nov 2014] (NCBI Entrez Gene Database, 745)

Increased expression (248):
RPS4Y1 TPSAB1 DNAJA3 TRIB2 DEGS1 SLC3A1 SERPINE2 TMEM158 CYP1B1 JCHAIN BASP1 FXYD2 ZBTB18 CA12 RAPSN SLC37A4 EIF1AY IL7R VCAM1 DCXR TM7SF2 SLC6A8 TMEM106B HBD ACP3
FADS1 CXCL9 OLFM4 IDO1 IPO13 SRGN CLGN TSPAN4 CRYM SLC7A8 SH3BGRL PDGFC CDC42EP3 EMP3 PRG2 CD40 CCL5 AKR7A2 DHCR24 APMAP FCGR2B TBC1D9 RTN3 CSGALNACT1 S100A9
AKR7A3 FASN RXRA ABCC4 DCT NETO2 PDZK1IP1 RNF144A PPP3CB PYGB CLC DEFA4 KDM5D CTSD PF4 CYFIP2 TGFB1 CCNF NOTCH2 CYP51A1 INTS1 ACSM3 ENO2 ZNF274 MIOS
AHSP KLK3 CD38 MARCHF8 GUSB PTK2B CYP4F3 SMG7 PGRMC2 NVL ELOVL5 DPEP1 ZDHHC4 ANPEP GTPBP1 APOBEC3G SDC1 KAT2B KLK2 RAB13 HTRA1 TECR HMGN4 TMEM106C SLC4A2
RNF43 GLOD4 GBE1 CREBL2 TARP HS2ST1 CTSK ARG1 CLEC10A GALNT1 ERI2 OGFOD3 SLCO4C1 P4HA1 CCDC92 DGKZ MRTFB PLXNB2 SIDT2 LBR LTBP2 LST1 NTS DPM3 ACO1
G6PD CDC7 C1orf115 CST7 PRKACB TPST2 ELOVL6 IL7 ARNT2 MACROD1 SLC38A10 XCL1 MYBL1 ALDH4A1 GALNT10 EML3 ZFP36L1 CXCL11 NEO1 TSNAX LSM5 TEX30 PIP5K1C TTC38 EREG
MMP9 PPA2 SDC3 EIF2AK2 LDOC1 UROD FGR SPCS3 EPHX1 VKORC1 PPBP PSTPIP2 CTBP2 LEPR PFKM HMGCS1 MSMO1 ACADVL EHD2 FAAP100 DNASE1L3 YKT6 CHI3L1 RNASE2 MAZ
TXNDC9 GOLPH3L SLC25A14 MT1G ALAS2 CBR4 SRD5A1 REG3A ACP5 BCAS3 PRAME P4HB RERE SREBF2 HBB PTGS2 SOCS1 ATXN10 CENPU PLA2G7 SLCO1B3 IDH2 MLPH S100A12 REG1B
CPA3 MED16 RCAN1 PKM ENC1 ZMIZ2 KHK BNIP3 CCDC85B ARFGAP3 ZNF217 HLA-DOB FECH RSBN1 ITGA3 F12 RANGAP1 GCAT PSPH BSCL2 DVL1 SNX10 WDR13 SMARCA4 PLIN2
ISYNA1 CDK13 PLD3 KDELR2 SEC24A SCN3A ZNF580 MYCL NRGN DVL2 THAP7 PNPLA6 BCL2L1 AGRN DDAH1 MINPP1 EPHB6 SSBP3 IGFBP1 ITGA8 KIF22 BTBD2 TNC

Decreased expression (249):
IFI27 GNAS KLF6 RGCC PODXL TNNC1 MTUS1 RGS5 ATF3 S100P XIC DKK1 MFAP5 EMP1 IFIT1 MSX1 ABLIM1 RBMS1 MAP7 IFI44L HSP90AA1 MYBPC1 HSPB8 SCGB2A1 DHRS2
C3 PEG3 ISG15 FHL1 SPATS2L LAMA2 PMAIP1 DDX21 TACSTD2 CXCL8 ASPN FN1 CCN2 PRNP ITGA6 OXA1L SPRR3 MAGEA12 GPC3 ISG20 PLLP HEY1 OAS1 CLIC5 SELENOP
POSTN FBLN5 EIF2S3 S100A10 KRT19 ITM2A PERP NEAT1 CFAP20 FILIP1L MX1 CXADR MCL1 SPARCL1 ANXA1 ACTA2 CNTN1 NPM1 MFAP4 ID3 COL15A1 TCTA ANXA3 ESRP1 EGR2
TENT5A MBD1 SLC35G2 FABP7 SRSF5 RFTN1 TTN CYB5R2 SERPINA1 LMO2 EDN3 NOLC1 TNFAIP3 GASK1B TAGLN2 MGP FABP5 NCK1 LRRFIP1 PITX1 KLF4 KRT18 TM4SF1 CTTN MCM2
SELENOT EPCAM CCNA2 ZNF207 DNAJA1 SLN ADAMTS5 EIF5 FABP4 COL9A3 TPM3 LUM OGN MAGEA1 MECOM ATP1A2 ACTA1 HSPA1A NFKBIA SERPINA5 YIPF5 ASAP1 TPPP3 RET RAB1A
CHGB KLHL41 MUC16 GRK5 ARHGDIB MIR22HG EGR1 PDZD2 SLPI MYL2 RBM34 MAGEA3 EXOC5 NEBL THBS4 BHLHE41 KRT7 HSPD1 RNFT1 MYOZ2 ELL2 TRAM1 BAALC PNN GABRP
EGFL6 CSRP3 MYOT CX3CR1 DAZAP2 MEOX2 PXDN CDH5 HSPA8 RAN TPM4 CASP7 HACD3 PLCE1 F2RL1 AKR1C2 OLFML2A SRPX2 ACKR3 ANXA2P2 TRIM22 MRPL19 AGPS ME2 IFI16
PABPC3 IFI44 RAB11FIP1 SOX17 CHMP2B FDX1 FMOD PPP1R15A ABCA8 CRYAB SLC7A11 CD99 TMEM230 SMPX PCSK5 SSPN SCAMP1 TCIM MAPRE2 ANOS1 MYOF FNBP1 SRSF1 TFRC PALMD
ANO1 ELOC FZD3 GAB2 MEIS1 KRT13 ZNF706 CD34 AHSA1 JAM2 RASSF2 PAM SAMD4A HSPE1 LMCD1 TFDP1 B2M HSPA5 IL6ST A2M TJP2 TCP1 PCLAF HMOX1 SH3BGR
CLDND1 COL14A1 TXN BCAS1 MEN1 UBR5 PALLD CIAO2B SGCE MYL1 OAS3 H2AC6 AP1S1 CD14 HSP90B1 PLA2G2A MAOB PCSK1 EPB41L3 HBEGF ITIH5 DOK5 MAN2A1 TAF9B

Link: https://ncbi.nlm.nih.gov/gene/745
